Silenced gene: QSOX2
Species: Homo sapiens
Database: CM4AI KOLF21J CRISPRi Gene Perturbation Atlas, Harmonizome

Up-regulated genes (194):
ACCS ACIN1 ACKR1 ADIPOQ ADRA2C AGAP6 AIPL1 ALPK2 ALPP AMDHD1 ANKRD16 APOA2 ARR3 ASB5 ASMTL BLACAT1 BMP3 BTC C10orf120 C11orf91 C15orf62 C1orf105 C1QTNF9 CAGE1 CAPN9
CARD16 CASD1 CATSPERH CCNB2 CD1C CD22 CD79A CDCP2 CFAP61 CFAP65 CHRD CILP CLEC14A CLXN CTXN2 CTXN3 CYP2R1 CYSLTR1 DDX17 DEFB106B DEPDC5 DGKB DLX6 DMRTA2 ERLN
ETV3L ETV4 F13B FABP4 FAT3 FBXO32 FBXO40 FCGR3B FGL2 FKBP1C FMNL2 FOXP2 GAL3ST2 GBP2 GBX1 GCM2 GJA10 GNG2 GOLGA8H GOLGA8J GOLGA8S GON4L GP1BB GPR171 GPR26
GSAP H3C14 HDAC8 HESX1 HNF1A HNF4A HNRNPL HOATZ IP6K1 IRF5 ITGBL1 KCNA5 KCNIP3 KCNJ6 KLHL33 KLRK1 LILRB3 LMOD3 LOC107986837 LPAR1 LRIT3 LRRC74B MAPK11 MLN MS4A4A
MT1A MUC13 MYH13 MYO1A MYO7B NEFH NEUROG3 NPIPA8 NPTN NRN1 OR2B6 OR4D9 OSGIN1 PASD1 PCDHA2 PCDHA7 PCDHGA7 PCDHGB3 PCDHGB5 PDGFD PDIA2 PGBD1 PIK3C2A PIK3R6 PKP1
PLAAT4 PLVAP PMP2 POPDC2 PPP1R27 PRMT2IP PTGER2 PTP4A1 QTRT1 RAB7B RAMP1 RBBP8NL RBM14 RBM3 RNASE6 RNF31 RPL7L1 RS1 RSPH10B2 RSPO3 RTN4RL2 S100G S100P SCG3 SCGB1A1
SEMG1 SH2B3 SIX3 SLC1A7 SLC22A7 SLC24A5 SLC30A4 SLC4A9 SLC7A4 SMIM32 SNX12 SPINK7 SPRN SREK1 SSTR1 ST6GALNAC3 TCF21 TEKT1 TENM3 TEX12 TLDC2 TMEM176B TNNI2 TRIM75 TRPV5
TRPV6 TSPAN19 TUBE1 UBE2D1 UFM1 UGT2B7 UNC13A UNC45B UROC1 USP17L2 WFDC9 XPO7 XRCC2 ZFYVE16 ZNF417 ZNF436 ZNF671 ZNF74 ZNF804A
